Gene list: GSK429286A
Species: Homo sapiens
Database: Harmonizome dataset DeepCoverMOA Drug Mechanisms of Action
Link: https://pubchem.ncbi.nlm.nih.gov/compound/11373846
Set type: drug perturbation
Association: gene-small molecule associations by differential expression of gene following small molecule perturbation
Measurement: protein expression by mass spectrometry

High expression (100):
HNRNPU, SZT2, CCDC158, GLRX, TMSB10, ADIRF, PFDN1, ZIC5, PTGES, CEMIP, CYP24A1, UNC80, POLR2M, S100A6, ZNF888, PMF1, MBP, COX5B, HBA1, BAG4, UBAP1, TULP4, ELAPOR2, ATP7B, SLC9B2,
HEMK2, FRMD6, CDC42EP3, CSTF2, MIF, OTC, KCTD6, ZNF22, CNST, TIMM9, SFI1, XTBD1, ATP6V1E2, RAB30, JPT1, PPP1R3D, SELENOK, CNEP1R1, PFDN5, ZC3HAV1, BLOC1S4, ERH, SH3BP2, TMEM179B, HYPK,
CCDC150, PGLS, KIAA1143, DEPDC7, PRKD1, XIRP2, ZNF600, BCL9, BORCS5, STYX, CIAO2B, ZSCAN5A, HINT1, GUK1, ZC3H8, ZNF496, NMU, BID, FAM135A, H1-4, GTSF1, INPP5J, MRPS14, DBI, STMN2,
BRK1, PTPRB, ZNF385B, IER2, B3GALNT2, HLA-E, MRPL20, OTX1, GGT7, RAB27B, POLE4, CD99, MRPL46, DDTL, SAYSD1, CUBN, ACTMAP, UQCC6, CWC15, PIH1D1, DNM1L, NDUFV2, UBA6, RBM41, MTRF1

Low expression (99):
TRIM29, TENM2, DIPK1B, NR1D2, KMT5C, DES, WDR90, PREX1, KMT2B, PIP, SEPTIN4, GVINP1, LAMA1, ZNF296, ZBTB45, CR2, SPPL3, CCDC66, PIP5K1C, TTLL4, MARCHF7, HINFP, CCDC9, TIGD1, IFT43,
TSPAN3, PKD2, H2AC18, AMACR, ENTPD7, AKR1C3, ALDH1A1, CASZ1, TCP11L1, FUNDC1, LRRC45, EED, SPPL2B, WWC2, FHIT, EEF1A1, TNFSF9, NRXN3, GEM, FUT8, GPRC5A, ACTB, ZBTB39, GET1, RNF146,
LSM1, LCORL, YPEL5, ZDHHC2, SPATA2, SYDE1, NDUFAB1, ZNF337, ZNF205, GK5, POFUT3, ZNF652, SEMA6B, USP31, SERPINB8, MT-ND5, TMEM14C, ALKBH7, VIM, UVSSA, CD63, PLSCR1, DNAH14, SCNM1, RAB36,
LETMD1, MARVELD3, ZNF76, SYTL1, ZNF114, LARP6, GJB3, LIN37, METTL4, MTRES1, CKS1B, RIOX1, FLNA, METTL22, DIP2C, PFKFB1, ATP13A2, PEX5, MYL9, ITGB1BP1, GAS6, CNBP, CEP57, CEBPZOS
